Set: SORBS3
Species: Homo sapiens
Database: Harmonizome dataset CM4AI KOLF21J CRISPRi Gene Perturbation Atlas
Description: sorbin and SH3 domain containing 3. This gene encodes an SH3 domain-containing adaptor protein. The presence of SH3 domains play a role in this protein's ability to bind other cytoplasmic molecules and contribute to cystoskeletal organization, cell adhesion and migration, signaling, and gene expression. Multiple transcript variants encoding different isoforms have been found for this gene. [provided by RefSeq, Nov 2011] (NCBI Entrez Gene Database, 10174)
Set type: gene perturbation
Association: gene-gene perturbation associations by differential expression of gene A following perturbation of gene B
Measurement: gene expression by RNA-seq

Increased expression (208):
RFX6, PTGS1, PRDM12, AVP, TBATA, GPR132, C8orf74, TAS1R3, CRX, PSCA, SLC28A2, TIMD4, TPSD1, VCX3B, ASMT, SP7, HCRTR2, TACR2, LY6K, TMEM132C, TEX38, FRMPD1, TAS2R43, IL37, GCSAML,
CEACAM8, CHRDL2, SPINT4, ANKRD30B, PITX2, C20orf202, TRIM31, GPR37L1, RBP4, GRM2, FGF6, FAM9B, GPR22, GPR26, SHCBP1L, PTP4A1, GJD4, RNF17, SIX6, GPR75, TPTE, NTRK2, GPR6, CYP3A4, P2RY6,
SLC22A16, PVRIG, COX7A1, TMEM235, ARL5C, CLDN9, TNFRSF19, ZACN, CEMP1, SBSN, OPRL1, XCL1, ATP2B3, PAX2, OR10A5, OR10A6, EXOC3L1, FOXA1, FOXA2, PCDHB7, NDST4, TRIM15, TXNDC2, CABP4, NPPB,
CARD18, CCR6, PDF, CXCR2, SEC14L3, MUC17, MOV10L1, LMOD3, DRD5, CLEC4E, APOC4, CIMIP3, TMEM207, WFDC1, SLC32A1, MOBP, PRRT1B, CYP1A1, C11orf91, GRK1, PPP1R14D, P2RX6, RELN, KRTAP2-3, MB,
ZNF831, ZNF835, MEIS1, FAM90A12, RFPL4B, SPMIP1, ZIM2, SIGLEC15, SPATA31H1, PTHLH, NOTCH2NLB, PTPN22, HLA-DQA1, SVOP, DQX1, FCAR, ACKR1, WDFY4, TBC1D28, CLXN, KIF4B, ABCA10, ZMYND10, FCN1, CARNS1,
FUT6, AVPR1B, BCAS1, LRRC74B, FGF17, PATE3, PATE1, CHRM4, PLG, OR3A1, SOFU1, SUPT20HL1, SUPT20HL2, MAJIN, ACCSL, BPI, CEBPE, CST7, UBQLNL, SYPL1, GARIN1A, TIGIT, ZNF366, APLNR, CALHM2,
FSCN3, GABRR2, DGAT2L6, HLA-DMB, IGFBP7, EPG5, MS4A13, CRTC1, TXK, DYNAP, TP53INP2, ZPBP, MIB2, ADM, NKRF, CCDC183, RAB38, MRPS17, ITGAE, F2R, CTSK, KMT5B, R3HDM1, NR2C1, ACER2,
PIWIL2, ILK, ABCA4, DOCK4, CD8A, GOLGB1, LARP1, PITPNM2, ACAD8, TTLL4, PCDHGB3, DMRTC1B, NLRC4, FAM234B, FXYD2, TRPV4, DYNLT2, CIPC, SFXN1, PIAS4, PSMA4, AKAP7, PUS3, BBOF1, KCNC3,
ZMAT3, PPID, BEND3, CACNB1, PTPRJ, DNAJC11, MYOZ1, ABCC8

Decreased expression (111):
- POC1B-DUSP6 (POC1B-DUSP6 readthrough)
- NECAB2 (N-terminal EF-hand calcium binding protein 2)
- SPACDR (sperm acrosome developmental regulator)
- LCA5 (lebercilin LCA5)
- PLIN4 (perilipin 4)
- EBAG9 (estrogen receptor binding site associated antigen 9)
- FBXO5 (F-box protein 5)
- FLT3LG (fms related receptor tyrosine kinase 3 ligand)
- C11orf96 (chromosome 11 open reading frame 96)
- PCDHGB1 (protocadherin gamma subfamily B, 1)
- ACSM1 (acyl-CoA synthetase medium chain family member 1)
- PSORS1C2 (psoriasis susceptibility 1 candidate 2)
- LOC390937
- NRN1 (neuritin 1)
- FGF16 (fibroblast growth factor 16)
- MSANTD1 (Myb/SANT DNA binding domain containing 1)
- IFITM10 (interferon induced transmembrane protein 10)
- FOXJ1 (forkhead box J1)
- CD1D (CD1d molecule)
- SERPINE3 (serpin family E member 3)
- GNRH1 (gonadotropin releasing hormone 1)
- ADAM7 (ADAM metallopeptidase domain 7)
- ZGLP1 (zinc finger GATA like protein 1)
- TTLL13 (tubulin tyrosine ligase like 13)
- GMFG (glia maturation factor gamma)
- CES4A (carboxylesterase 4A)
- PPP1R27 (protein phosphatase 1 regulatory subunit 27)
- TMEM238L (transmembrane protein 238 like)
- TTC22 (tetratricopeptide repeat domain 22)
- KLK6 (kallikrein related peptidase 6)
- ACSL5 (acyl-CoA synthetase long chain family member 5)
- CD52 (CD52 molecule)
- OR10AG1 (olfactory receptor family 10 subfamily AG member 1)
- BMI1 (BMI1 proto-oncogene, polycomb ring finger)
- PGGHG (protein-glucosylgalactosylhydroxylysine glucosidase)
- DPP7 (dipeptidyl peptidase 7)
- LMO2 (LIM domain only 2)
- UNG (uracil DNA glycosylase)
- WASHC3 (WASH complex subunit 3)
- SHMT1 (serine hydroxymethyltransferase 1)
- LTC4S (leukotriene C4 synthase)
- S100PBP (S100P binding protein)
- FHOD1 (formin homology 2 domain containing 1)
- MTF1 (metal regulatory transcription factor 1)
- SRGAP2C (SLIT-ROBO Rho GTPase activating protein 2C)
- ZSCAN22 (zinc finger and SCAN domain containing 22)
- SLC24A5 (solute carrier family 24 member 5)
- KCNAB3 (potassium voltage-gated channel subfamily A regulatory beta subunit 3)
- HBEGF (heparin binding EGF like growth factor)
- ATG16L1 (autophagy related 16 like 1)
- NCOR1 (nuclear receptor corepressor 1)
- TM6SF2 (transmembrane 6 superfamily member 2)
- ZNF778 (zinc finger protein 778)
- TIMCC (TIM double twin CX3C motif chaperone)
- ZNF527 (zinc finger protein 527)
- HOMER1 (homer scaffold protein 1)
- TSR2 (TSR2 ribosome maturation factor)
- GRM1 (glutamate metabotropic receptor 1)
- RGS5 (regulator of G protein signaling 5)
- SHTN1 (shootin 1)
- CDAN1 (codanin 1)
- C14orf93 (chromosome 14 open reading frame 93)
- SLC5A2 (solute carrier family 5 member 2)
- TMEM201 (transmembrane protein 201)
- H2AX (H2A.X variant histone)
- PTGES3 (prostaglandin E synthase 3)
- ADH4 (alcohol dehydrogenase 4 (class II), pi polypeptide)
- UBE2L6 (ubiquitin conjugating enzyme E2 L6)
- CCNT2 (cyclin T2)
- AKAP5 (A-kinase anchoring protein 5)
- FLNB (filamin B)
- CCDC47 (coiled-coil domain containing 47)
- TXNL4B (thioredoxin like 4B)
- NOM1 (nucleolar protein with MIF4G domain 1)
- LAMTOR5 (late endosomal/lysosomal adaptor, MAPK and MTOR activator 5)
- MIOS (meiosis regulator for oocyte development)
- TRHR (thyrotropin releasing hormone receptor)
- NAPB (NSF attachment protein beta)
- VSIG1 (V-set and immunoglobulin domain containing 1)
- PADI3 (peptidyl arginine deiminase 3)
- ZNF222 (zinc finger protein 222)
- CAMK1G (calcium/calmodulin dependent protein kinase IG)
- ZNF66 (zinc finger protein 66)
- FBXL20 (F-box and leucine rich repeat protein 20)
- TMEM265 (transmembrane protein 265)
- PLEKHN1 (pleckstrin homology domain containing N1)
- USP12 (ubiquitin specific peptidase 12)
- ANPEP (alanyl aminopeptidase, membrane)
- RPRD2 (regulation of nuclear pre-mRNA domain containing 2)
- TMEM140 (transmembrane protein 140)
- MPPE1 (metallophosphoesterase 1)
- TRIR (telomerase RNA component interacting RNase)
- ITGB1 (integrin subunit beta 1)
- STOX1 (storkhead box 1)
- GATB (glutamyl-tRNA amidotransferase subunit B)
- TRAPPC2L (trafficking protein particle complex subunit 2L)
- CCDC192 (coiled-coil domain containing 192)
- DNAAF3 (dynein axonemal assembly factor 3)
- TEAD4 (TEA domain transcription factor 4)
- CD200R1 (CD200 receptor 1)
- MRM2 (mitochondrial rRNA methyltransferase 2)
- DNAJC25 (DnaJ heat shock protein family (Hsp40) member C25)
- TWSG1 (twisted gastrulation BMP signaling modulator 1)
- RIF1 (replication timing regulatory factor 1)
- PMAIP1 (phorbol-12-myristate-13-acetate-induced protein 1)
- FBXL18 (F-box and leucine rich repeat protein 18)
- RASA4B (RAS p21 protein activator 4B)
- PDK3 (pyruvate dehydrogenase kinase 3)
- MAP7D2 (MAP7 domain containing 2)
- ANKDD1B (ankyrin repeat and death domain containing 1B)
- BLTP3A (bridge-like lipid transfer protein family member 3A)
